# sulfabenzamide-2814

Organism: Homo sapiens
Source: Harmonizome dataset CMAP Signatures of Differentially Expressed Genes for Small Molecules
Set type: small molecule perturbation
Association: gene-small molecule associations by differential expression of gene following small molecule perturbation
Measurement: gene expression by microarray

Increased expression (99):
ACVR1B AHNAK AJAP1 AKT2 ALDOB ANGPT4 ANKRD2 ANXA2P3 ARHGDIB ARL3 ARNT ASIC3 BAHCC1 BAZ2B BRINP2 CABIN1 CACNA1H CAMSAP1 CASP1 CCDC9 CDC42BPA CDKN2A CHRNB1 CHRNB2 CLTA
CTSF CYP3A5 DICER1 DNAH17 DSC3 DUSP10 ELOVL5 ERN2 ETNK2 ETV4 EVA1B EXOSC1 EXOSC2 FARP2 FGF12 GFER GMPR GSN HERC3 HIVEP3 HNF1B HOMER3 ICOSLG IL1RAPL2 IL2
ITGA10 KCNAB2 KSR1 LAT2 LAX1 LMF2 LYRM9 MAFF MAGOH2P MAPRE2 MFGE8 MMP16 MOCS1 MSC MVP NR6A1 OR1D2 ORAI2 PDK2 PLCD1 PLEKHG6 PPP5C PRF1 PRR5 PVT1
RAB3IL1 RHEB RPL35A RREB1 S100A13 SH2D1A SLC13A3 SLC1A2 SLC7A9 SNTG1 SOAT2 SPN SSX3 STK17B TAPBP TENT5C TNFRSF25 TNXB UBA7 URB1 UROD UTRN ZC3H7B ZNF747

Decreased expression (99):
DNAL4, POLL, ZNF701, ARSB, FGD1, CILK1, TRPV1, GUSBP3, GPRASP1, ANP32A-IT1, PYGB, S100A2, TMUB2, CDK3, CHRM3, EMSY, RPGRIP1L, MINDY3, TRMT2A, GOLGA8B, EFNA3, CDK20, CNTN1, CBX8, INPP5J,
ZNF571, ZNF10, TRAIP, MAPKBP1, ENTREP1, PLEKHA6, RIPK1, HERC5, SLC9A1, CEP85, PCYT2, PNRC1, TMEM62, PLEKHM2, H2BC17, HLA-J, TRAPPC14, IRAK4, CAMTA2, ZNF768, ZBTB22, LINC00597, DSCAM, MINDY1, MIA2,
GTPBP6, TRPM4, DDX56, ZNF606, ERCC6, CBX4, LZTS3, SMIM14, KRI1, PLCB3, ADGRE5, GABRB2, PPM1G, ZNF211, ACSF2, PTPRE, FIP1L1, VEZT, BCL9, GLB1L2, RLN1, LY6D, GNG4, CENPC, MANSC1,
CHPF, KDM5C, CASD1, TUBA3C, LRRC61, PMCH, PCOTH, PROS1, BCAS1, ITGA5, IFT22, PIM2, LRFN3, TMEM209, EDEM1, NIPSNAP2, DRC9, ZNF165, PLXNA3, ZNF134, CGREF1, NT5DC3, COLGALT1, NPY5R
